BAY1125976_NCI-H596
Homo sapiens, Harmonizome dataset Tahoe Therapeutics Tahoe 100M Perturbation Atlas

BAY1125976 perturbation in NCI-H596 cell line (Tahoe Therapeutics)

Set type: drug perturbation
Association: gene-drug perturbation associations by differential expression of gene following drug perturbation
Measurement: gene expression by RNA-seq

Increased expression (100):
- PDE4D (phosphodiesterase 4D)
- LMO7 (LIM domain 7)
- EFNA5 (ephrin A5)
- EGFR (epidermal growth factor receptor)
- AKAP12 (A-kinase anchoring protein 12)
- HSP90AB1 (heat shock protein 90 alpha family class B member 1)
- AREG (amphiregulin)
- MYO1E (myosin IE)
- RPL37A (ribosomal protein L37a)
- BNIP3L (BCL2 interacting protein 3 like)
- PSD3 (pleckstrin and Sec7 domain containing 3)
- CD55 (CD55 molecule (Cromer blood group))
- SLC38A1 (solute carrier family 38 member 1)
- THSD4 (thrombospondin type 1 domain containing 4)
- FLNB (filamin B)
- MT2A (metallothionein 2A)
- HNRNPA1 (heterogeneous nuclear ribonucleoprotein A1)
- NAP1L1 (nucleosome assembly protein 1 like 1)
- APLP2 (amyloid beta precursor like protein 2)
- SH3D19 (SH3 domain containing 19)
- RPS3 (ribosomal protein S3)
- ETV6 (ETS variant transcription factor 6)
- SPTBN1 (spectrin beta, non-erythrocytic 1)
- BACE2 (beta-secretase 2)
- HSP90B1 (heat shock protein 90 beta family member 1)
- FAT1 (FAT atypical cadherin 1)
- DOCK5 (dedicator of cytokinesis 5)
- ITGA2 (integrin subunit alpha 2)
- TRIO (trio Rho guanine nucleotide exchange factor)
- DSPP (dentin sialophosphoprotein)
- EGR1 (early growth response 1)
- MAP4K4 (mitogen-activated protein kinase kinase kinase kinase 4)
- LAMC2 (laminin subunit gamma 2)
- BTBD9 (BTB domain containing 9)
- MXI1 (MAX interactor 1, dimerization protein)
- RPS29 (ribosomal protein S29)
- ASH1L (ASH1 like histone lysine methyltransferase)
- AHNAK (AHNAK nucleoprotein)
- PUM1 (pumilio RNA binding family member 1)
- ARHGAP26 (Rho GTPase activating protein 26)
- CEMIP (cell migration inducing hyaluronidase 1)
- HSPA5 (heat shock protein family A (Hsp70) member 5)
- NPM1 (nucleophosmin 1)
- STC1 (stanniocalcin 1)
- SLTM (SAFB like transcription modulator)
- ELF3 (E74 like ETS transcription factor 3)
- CREBBP (CREB binding lysine acetyltransferase)
- JUN (Jun proto-oncogene, AP-1 transcription factor subunit)
- ANO6 (anoctamin 6)
- APP (amyloid beta precursor protein)
- BRIP1 (BRCA1 interacting DNA helicase 1)
- ALCAM (activated leukocyte cell adhesion molecule)
- MYH9 (myosin heavy chain 9)
- SEMA3C (semaphorin 3C)
- TBC1D8 (TBC1 domain family member 8)
- P3H2 (prolyl 3-hydroxylase 2)
- SMAD2 (SMAD family member 2)
- GOLGB1 (golgin B1)
- TPT1 (tumor protein, translationally-controlled 1)
- HNRNPU (heterogeneous nuclear ribonucleoprotein U)
- CANX (calnexin)
- PLOD2 (procollagen-lysine,2-oxoglutarate 5-dioxygenase 2)
- PICALM (phosphatidylinositol binding clathrin assembly protein)
- PLEC (plectin)
- PRKCSH (PRKCSH beta subunit of glucosidase II)
- MACF1 (microtubule actin crosslinking factor 1)
- CDH11 (cadherin 11)
- RPLP0 (ribosomal protein lateral stalk subunit P0)
- PRKCA (protein kinase C alpha)
- EEF2 (eukaryotic translation elongation factor 2)
- SMAD3 (SMAD family member 3)
- HUWE1 (HECT, UBA and WWE domain containing E3 ubiquitin protein ligase 1)
- ABL2 (ABL proto-oncogene 2, non-receptor tyrosine kinase)
- PLEKHA5 (pleckstrin homology domain containing A5)
- SEC31A (SEC31 homolog A, COPII component)
- RPL13A (ribosomal protein L13a)
- SOD2 (superoxide dismutase 2)
- HDLBP (high density lipoprotein binding protein)
- NALF1 (NALCN channel auxiliary factor 1)
- FTL (ferritin light chain)
- PKM (pyruvate kinase M1/2)
- PTPRM (protein tyrosine phosphatase receptor type M)
- HSPA8 (heat shock protein family A (Hsp70) member 8)
- GRB10 (growth factor receptor bound protein 10)
- FGD4 (FYVE, RhoGEF and PH domain containing 4)
- RPS12 (ribosomal protein S12)
- YWHAZ (tyrosine 3-monooxygenase/tryptophan 5-monooxygenase activation protein zeta)
- SMG1 (SMG1 nonsense mediated mRNA decay associated PI3K related kinase)
- RASSF8 (Ras association domain family member 8)
- ELL2 (elongation factor for RNA polymerase II 2)
- RSL1D1 (ribosomal L1 domain containing 1)
- LOC112694756 (uncharaterized LOC112694756)
- RPL37 (ribosomal protein L37)
- SLC2A13 (solute carrier family 2 member 13)
- PDLIM5 (PDZ and LIM domain 5)
- ASPH (aspartate beta-hydroxylase)
- SQSTM1 (sequestosome 1)
- DNAJA1 (DnaJ heat shock protein family (Hsp40) member A1)
- PTMA (prothymosin alpha)
- ERRFI1 (ERBB receptor feedback inhibitor 1)

Decreased expression (100):
VIM FN1 MDGA2 KMT2C GAPDH IGF2 DDX1 MAGI2 SETD5 SREK1 RTN4 PDE10A ITCH ADGRL2 NF1 WSB1 LSAMP MON2 DNAJC1 RBPJ UBE2K BPTF TBC1D22A NPEPPS RPL19
AKT3 JMJD1C MARK3 TBC1D5 USP3 FRMD4A EIF4G3 FOXO3 INHBA CLTC HMGA2 APBB2 P4HB PRKDC DCBLD2 RNF213 PLCB1 SERPINE1 PALM2AKAP2 CMSS1 FBXW7 TAX1BP1 ZBTB20 SRRM2 RABGEF1
UBE2D3 PHLDA1 IGF2BP2 GPRC5A RLF SRPK2 GPC6 PRRC2C TGFBI NUCKS1 VPS13B SRSF4 FNDC3B VMP1 WASF2 RPS19 YWHAB NBAS TENT5A GPBP1 KDM2A RNF216 ATP2B1 MBD5 SIK3
ADAMTS6 AFDN OGA ZMYM2 PTPN12 KIF13B LUC7L3 NKD1 TASOR2 FUBP3 MACROD2 MARCHF7 GOLGA4 ZFC3H1 PRRC2B TAF15 ESYT2 BRAF SUCO NAMPT ELOVL5 IMMP2L HNRNPM UBR5 USP34
